CPC001 HA1E 24H-strophanthidin-10.0
Homo sapiens, Enrichr library LINCS L1000 Chem Pert

Set type: genes differentially expressed after treatment with a drug or compound
Resource: https://clue.io/

Up-regulated or higher (67):
ADK, AHCYL2, AMDHD2, AP1S1, AP1S2, APOA1, APOE, APOO, ARL6IP4, ATG3, ATP2B1, ATP5F1D, BAHCC1, BCL11A, BCL2, BCL6, BRCA2, CA4, CASP1, CCDC6, CCND2, CCR1, CD8B, CD93, CDK16,
CEP104, CGGBP1, CMC2, CTTN, CXCL13, CYP2R1, DENND1B, DKK3, DMAC2, DMD, EED, EMC1, ENC1, ERBB3, GDI2, HDAC6, HTT, IL16, ITCH, KLHL26, LHPP, LONP2, MAOB, MAPRE3, MARS1,
NR4A2, NRXN3, NUDT21, OXSR1, PAK1, PSMA7, PTMA, ROBO3, SGF29, SLC35A1, TBC1D1, TFPI, TGFB2, TNPO2, TRAM2, YIF1B, ZNF512B

Down-regulated or lower (184):
NRXN2, DLK2, DNAJC22, ZNF79, ILF2, CTNNA1, CYLD, HBB, GNB5, SHB, CEP97, KIT, GZMK, ADCY9, DNAH6, SEMA3B, SPAG7, FASTKD2, ELK4, APIP, DAB2, SLC75A1, ENPP1, NT5DC2, CANT1,
XBP1, ARFGAP1, TRIM2, C9, ASRGL1, FFAR2, GGA1, CLEC7A, POLG2, HDGFL3, HSPH1, CCDC25, NOTCH1, EIF5A, CREB1, ASF1A, TLE1, CALM1, HSPA1A, CFAP68, HOXC5, DCAF6, CDKL3, CALU, IFT122,
FN1, FOXJ1, ATF5, DEFB1, COPB2, JMJD7, FBXO9, CD28, CPSF1, EIF3M, HEBP1, ZNHIT2, CD7, DLGAP4, CCKAR, ELK1, ARHGAP11A, CR2, COL19A1, CYLC1, CA12, SLC25A13, TOP2A, RTL8C, TMED10,
CLTA, RECK, MCOLN1, ANGEL2, COPZ2, GAPDH, EPS8L1, CHRDL1, CRBN, NUP133, EPS15L1, NPY4R, AKAP1, CCDC92, DSP, ZNF783, GABPB1-IT1, P2RY14, FGA, CADM4, RAP1GAP, ALPK3, FAM222B, PPIA, ZNHIT6,
EML3, AKT1, CDC25A, DOCK9, CYP1A1, CASQ2, COX8A, CLXN, HSD17B12, SUGCT, EPHB6, AP3D1, PYCR3, CALM3, CCL13, ANAPC5, CRISP1, CENPC, FAT2, H2BC8, ADO, ACKR1, SNCA, CDK9, TCAF1,
CCL8, TP53BP1, RADX, LYRM1, LAPTM4B, KNL1, GMNN, BCLAF1, OGT, CYP2W1, LRP10, DCK, CYP2E1, TENT4A, AFM, AKAP10, ALG6, COCH, DYNC2LI1, BNC2, AGL, MELK, IL17RC, GRN, CALCRL,
DUSP22, ID3, ZDHHC6, GET1, NAXD, ADH5, CBLL1, CHL1, CYP4B1, STIMATE, GPATCH8, ATRAID, ARHGAP33, THAP11, EMC8, CSNK2A1, EEF1D, DCP1A, CHIC2, CLASP2, PEX5, RETREG2, ID4, ATXN7L1, C19orf53,
CSPG4, ATP7A, PIK3R3, PCLAF, STXBP2, DBP, FIS1, EXTL1, DRD1
